# 9hr rifampicin

Organism: Rattus norvegicus
Source: Enrichr library TG GATES 2020
Set type: genes differentially expressed in rat or human cells and tissues after a compound
Resource: https://toxico.nibiohn.go.jp/english/

Genes (74):
Abcb1a, Ablim3, Acly, Acot2, Acot4, Adamtsl4, Ankh, Apol7a, Aqp8, Por, Arpc4, Aspg, Azin1, Cdc50b, Cish, Cpt2, Csad, Cul2, Cyp4a3, Cyp8b1, Dhcr7, Dipk2a, Eci1, Elovl2, Extl1,
Fabp4, Fkbp5, Gck, Golph3l, Hacl1, Hamp, Hsdl2, Id2, Ier3, Junb, Kcnj15, LOC102554026, LOC102557354, Mfsd2a, Mgst2, Mmp14, Mphosph10, Nt5e, Nupr1, Oaf, Osbpl11, Paip1, Pds5b, Pggt1b, Pik3ap1,
Pnkd, Polr1f, Ppp1r14a, Rasd2, Rhof, Scpep1, Slc13a4, Slc22a25, Slc25a23, Slc31a2, Spata13, Spink1, Spsb4, Sqstm1, Stard13, Stat3, Stk24, Stra6l, Tmem9, Tp53bp2, Trim36, Vcl, Wasl, ZFP750
